Organism: Homo sapiens
Source: Harmonizome dataset LINCS L1000 CMAP Chemical Perturbation Consensus Signatures
Set type: small molecule perturbation
Association: gene-small molecule associations by differential expression of gene following small molecule perturbation
Measurement: gene expression by L1000 assay

Increased expression (259):
AHCYL1, WASHC5, EFCAB14, DHX9, MSRA, SYPL1, TUT4, SHANK2, TOP2A, GSPT2, NASP, GPSM2, SQOR, APOL1, SEC62, NCOA6, ASPH, TSPYL5, ZDHHC11, JUN, YEATS2, PHKB, EHD3, AFG3L2, API5,
NPHP4, CCND1, MYCBP2, RCOR1, MED1, PGRMC1, KIDINS220, LRP12, ADNP, AK4, SYF2, ENGASE, GSTM4, SCAF8, NF1, LRRN2, MAGEF1, ZNF507, ZNF835, SNX27, BCL2L2, VAV3, ARHGAP44, PMAIP1, GLS2,
PPP1R10, BAHD1, MPZL1, DAAM2, DYNC1I2, SYNRG, WIPF2, IKBKB, JAK1, CADPS2, SCAMP1, PLSCR4, GABBR1, SPP1, ZNF274, PGM1, ACIN1, CPT1A, SLC25A5, CYFIP2, RAB2A, ZER1, C14orf132, CYLC1, ICMT,
SUGP2, DEPTOR, TDRD12, C2orf68, GNB5, ZNF671, CDK20, ANKRD6, ZNF146, CASK, SETD1B, ANKRD17, SMC3, RRM1, APPBP2, CTDP1, DNMT1, MFN1, FNBP4, TMEM248, SDHB, ARHGEF17, KIAA0319, EIF4A2, KTN1,
MCM2, CCS, ATRX, MAGEH1, CPSF4, PSMD11, ZNF816, PTK2B, CDK14, SCD5, COPB2, CCL13, RAB33A, ADAMTSL4, PLCXD1, ELOVL5, TRIM66, PTAFR, EIF4H, BRD7, AVL9, THRA, FGF9, PUM1, SLC35E2B,
C2CD2L, BTN2A1, IGF2R, SERPINB10, PLAGL1, UBXN7, STX16, LMNA, FEM1B, YES1, CBX5, ZNF426, TNS1, MAP2K1, L3MBTL1, TCL6, USO1, COPB1, RRAGA, HAO2, PHF3, SON, PLPPR1, TP53BP1, TNC,
CDKN1B, LIMK2, SRPK1, DTX4, TRIM44, HIBCH, FLII, NOS1AP, DENND4C, NPEPPS, WT1, BUB1B, ZNF75D, ANKRD46, ME3, KDM8, FCHO1, PABPC1, CAND1, DENND2D, OR7A5, NOTCH4, DIP2C, VPS9D1, USP47,
LRP8, PIK3CG, MTCL2, NEMF, HSP90AB1, PAQR4, SLCO2B1, EMC2, RPS6KA5, MYLK, TSHB, SAMD14, AUTS2, ZNF135, CYP1A2, PLCL2, PPFIA1, MCM4, HLX, ANO1, CCT6A, DEFB1, POLG, ITIH4, TJP1,
AKTIP, SLBP, KCND2, AIFM1, GCNT1, GSE1, HOXB6, TCF20, FOLR2, DLG3, MAPK9, MEFV, CHST1, ERBB4, WDR77, LARP4B, CWC25, HCFC1, ATAT1, CLEC4E, HSPA4, FAM149A, HDHD5, CCKAR, CLEC11A,
GLG1, PFKFB3, RAB22A, CELSR2, ZNF195, ARID1A, CEACAM1, EIF3M, C2, ZFP36, DNAJC13, DDB1, NOL4, YWHAB, NCAN, PER2, ZNF107, ALDOC, DCPH1, TMEM63A, WHR1, CTR9, PNN, LPIN2, LRRC8D,
KCNN2, B4GALT5, MSH6, FBXL5, SMCHD1, PDCD5, GCLC, ARAP1, AFF2

Decreased expression (380):
DPM2, LRIT1, MTMR12, UROS, HOXD12, ARR3, GPR176, ABHD8, BPY2, SYNGR4, EYA4, RASSF1, RPL3L, SGCA, EPHA7, TIPIN, GPR32, C22orf31, BBLN, OTUD7B, PRM1, PSORS1C1, LAGE3, ELP5, CHD1,
UGGT1, LBX1, ONECUT2, ZBTB32, XPO4, FGF8, CHPF, KRT33A, FST, ACSS3, ADAMTS8, LLPH, PRKAA1, TEX14, GRIN2D, GID4, TRIM46, PPP1R2C, HOXA7, TMEM209, HEXB, SNTG2, SSUH2, SCNN1G, CRY1,
MBL1P, TEF, FOXL1, MYF6, MTRF1L, BCAS3, GNRH2, SCNN1D, SNCA, TACO1, RSPH6A, FZD9, SSTR5, CHKA, DKK1, WNT1, PIAS2, TBX10, VAMP5, NHP2, P3H4, AGBL5, IL4, HTR7, SLC14A2,
VSX1, RASSF8, FLAD1, ANO10, ACOT8, SBNO1, CA5BP1, GBX2, AMELY, ATXN2L, CD3G, GIP, METTL16, GLP2R, PAGE1, REPS2, SAP30L, HOXA6, FOXD2, TBC1D22B, ATXN7L1, CRADD, NEUROG2, MARCHF6, HCFC2,
ACTL7B, ABO, RXFP3, CDKN2B, TIMM44, SLC39A1, IL17RC, GGPS1, COL13A1, ENSA, TNP1, GPR25, CADM4, PPP6C, KLF1, MAP3K10, ROBO1, KPTN, FBXO24, RAB30, ZNF79, NDUFS6, CHRNA9, CHPT1, CCDC70,
BSG, NPHS1, PAX3, CNGA3, SLC13A2, CATSPERG, PLA2G10, SSX3, MYL11, DTYMK, GZMM, HBQ1, CCR3, FAM110D, CRYBA1, ST8SIA2, CEP112, CLEC1A, PPP4R2, TMEM160, NPAS1, HIRIP3, TXNDC15, DRD3, SULT1E1,
ADRB1, EMC6, CCAR2, KAZALD1, ODAM, PRDM16, CDKN2A, POU3F3, H2BC14, FER, RUNX2, ASMT, APOBEC2, TRIM3, MYH6, RYR3, JAM2, SPATS2, MAFK, MPV17, DACH1, SURF2, SLC25A42, PCGF1, S1PR2,
KITLG, ZNF576, MAPK4, PEX5, NRAP, CA5A, SLC25A31, CHRNA1, PSMC3IP, PPP1R37, CCDC59, FGF21, IFI35, HACD3, SCN1B, GLRA1, NPPC, C12orf43, TGFB2, IL1B, ABCB11, HCRTR1, H2AC18, PPY2P, IFI6,
ANGPT4, ASIP, ERVMER34-1, PRMT1, FNDC8, PRDM8, ARHGAP28, IRGC, DCUN1D4, SSTR1, CDX4, UTP20, MAPK8IP2, GDNF, UBE2M, WRN, TBX5, STK16, BTNL8, DNAJC28, PRRG2, RNF5, MYCT1, GTF3C4, KCNQ2,
GLRX5, SHH, GPC3, P2RX2, SPANXD, CCNK, PCDHGA1, HRC, TLX3, GRIK1, KCNE1, IGF2BP1, BMAL1, PDPN, SOX1, TEX28, PCDHGA3, NTN3, PRMT7, PDE11A, OR10C1, GOSR2, POU4F3, RAB33B, NCAPH2,
TAS2R9, OR2H2, DDX6, WDR25, ZBTB7C, GPR39, CCL25, GMPPA, BNIP1, LCN1, NTN1, ARPC4, SAP30BP, RPP30, GSC2, CD1E, CHML, PRPS1L1, BABAM2, TULP1, GPR135, LYZ, MB, RRAS, LMX1B,
VPS37B, TRAPPC8, LILRP2, TXLNG, OCEL1, H2BC3, AZGP1P1, ERO1B, SLC1A7, SEC14L4, GCAT, NEUROG1, SPHK1, SOX21, PAQR3, DECR2, DRG2, AGRP, ELL2, KRT4, LGALSL, KCNK12, RAB40AL, FOXB1, LDHAL6B,
KLK15, FOXD3, ABHD17A, H2AP, YY1, CD36, POU6F2, HTR1B, BFSP1, GRAP, MYH1, PHKG1, DISC1, HSD3B1, SSR4, TNNC2, NUCB1, EFEMP1, SLITRK5, C3orf52, DXO, TXN2, UBE3B, EIF2D, ZNF391,
HOXC8, MAP3K19, FGF22, EIF4A1, KLHL1, NCK2, GLRA2, NKX2-8, TYMP, TFAP2B, PAK1IP1, LIM2, TRPC5, SPATA6, TNNI1, NUTF2, CLPB, DUSP13B, INSL6, GRTP1, SH3BGR, ZSCAN12, SLC47A1, FRS2, SOCS7,
CTAG2, GTF3A, RBMXL2, NOL12, GPX1, FGFR4, CACNA1F, TCP11L1, MRPS18C, CYP27A1, CDADC1, RIPK1, PSORS1C2, ZNF544, USP27X, ENDOG, EPAS1, NACA2, PACC1, ZSCAN2, EPHX3, PRDX2, HHIPL2, CCDC88C, BACE2,
JTB, PPP3R1, GPN3, CDCA3, CACNA1E

Gene set: BRD-K20377072
